Organism: Homo sapiens
Source: Enrichr library HDSigDB Human 2021
Set type: gene signatures collected for Huntington's disease research
Resource: https://www.hdinhd.org/

Genes (15):
BCAN, BRCA1, CLDN11, DCT, ENPP6, GPR17, KIF19, MBP, RNF122, SHISAL1, ST18, TMEFF2, VCAN, ZCCHC12, ZCCHC18

Set: Markers Present In Oligo 96*Rik Oligodendrocytes PMID26727548
Study: PMID:26727548
